# BRD-A75817871_blebbistatin_MCF7_24.0_h_40.0_um

Organism: Homo sapiens
Source: Harmonizome dataset LINCS L1000 CMAP Signatures of Differentially Expressed Genes for Small Molecules
Set type: small molecule perturbation
Association: gene-small molecule associations by differential expression of gene following small molecule perturbation
Measurement: gene expression by L1000 assay

Increased expression (11):
RARRES1, STOM, CDKN1A, PCP4, MTCL1, TTC3, GSN, MLPH, CTSH, DCBLD2, VAT1

Decreased expression (17):
PPIF SPINK1 MEF2C TM4SF1 IFIT1 DCK CD40 MKNK1 SORL1 HES1 PLEKHM1 TRDV3 IL17RB 1060P11.3 PPIC ISG15 CKLF
